Organism: Homo sapiens
Source: Harmonizome dataset Tahoe Therapeutics Tahoe 100M Perturbation Atlas
Set type: drug perturbation
Association: gene-drug perturbation associations by differential expression of gene following drug perturbation
Measurement: gene expression by RNA-seq

Increased expression (100):
- DCBLD2 (discoidin, CUB and LCCL domain containing 2)
- AKAP12 (A-kinase anchoring protein 12)
- ASPH (aspartate beta-hydroxylase)
- NFAT5 (nuclear factor of activated T cells 5)
- INTS6 (integrator complex subunit 6)
- NTSR1 (neurotensin receptor 1)
- HSPA8 (heat shock protein family A (Hsp70) member 8)
- ANO1 (anoctamin 1)
- PLEC (plectin)
- BACE2 (beta-secretase 2)
- DST (dystonin)
- NAV2 (neuron navigator 2)
- ITGA2 (integrin subunit alpha 2)
- LAMA4 (laminin subunit alpha 4)
- HIVEP2 (HIVEP zinc finger 2)
- SPATA13 (spermatogenesis associated 13)
- IMMP2L (inner mitochondrial membrane peptidase subunit 2)
- SERPINE1 (serpin family E member 1)
- EZR (ezrin)
- EEF2 (eukaryotic translation elongation factor 2)
- KRT18 (keratin 18)
- EGFR (epidermal growth factor receptor)
- VCL (vinculin)
- PTPRN2 (protein tyrosine phosphatase receptor type N2)
- SAMD4A (sterile alpha motif domain containing 4A)
- FRMD5 (FERM domain containing 5)
- SDK1 (sidekick cell adhesion molecule 1)
- CTSB (cathepsin B)
- KRT8 (keratin 8)
- YAP1 (Yes1 associated transcriptional regulator)
- ACTN1 (actinin alpha 1)
- TBC1D8 (TBC1 domain family member 8)
- GULP1 (GULP PTB domain containing engulfment adaptor 1)
- MACF1 (microtubule actin crosslinking factor 1)
- RCOR1 (REST corepressor 1)
- PDLIM5 (PDZ and LIM domain 5)
- SLC5A3 (solute carrier family 5 member 3)
- SPTAN1 (spectrin alpha, non-erythrocytic 1)
- SORBS1 (sorbin and SH3 domain containing 1)
- SMURF2 (SMAD specific E3 ubiquitin protein ligase 2)
- ZEB1 (zinc finger E-box binding homeobox 1)
- AHNAK2 (AHNAK nucleoprotein 2)
- CLSTN2 (calsyntenin 2)
- ITPRID2 (ITPR interacting domain containing 2)
- CD44 (CD44 molecule (IN blood group))
- EMP1 (epithelial membrane protein 1)
- HERC4 (HECT and RLD domain containing E3 ubiquitin protein ligase 4)
- ZSWIM6 (zinc finger SWIM-type containing 6)
- EEF1A1 (eukaryotic translation elongation factor 1 alpha 1)
- MYO1E (myosin IE)
- SLC2A1 (solute carrier family 2 member 1)
- BCAR3 (BCAR3 adaptor protein, NSP family member)
- ITGA3 (integrin subunit alpha 3)
- IGF2BP2 (insulin like growth factor 2 mRNA binding protein 2)
- ZFP36L1 (ZFP36 like 1 zinc finger CCCH-type)
- ROBO2 (roundabout guidance receptor 2)
- DOCK9 (dedicator of cytokinesis 9)
- HPCAL1 (hippocalcin like 1)
- CDHR3 (cadherin related family member 3)
- ITGB4 (integrin subunit beta 4)
- RABGEF1 (RAB guanine nucleotide exchange factor 1)
- HUWE1 (HECT, UBA and WWE domain containing E3 ubiquitin protein ligase 1)
- NPAS2 (neuronal PAS domain protein 2)
- LRMDA (leucine rich melanocyte differentiation associated)
- CLIP2 (CAP-Gly domain containing linker protein 2)
- CTNNA1 (catenin alpha 1)
- EIF3A (eukaryotic translation initiation factor 3 subunit A)
- MSN (moesin)
- LMO7 (LIM domain 7)
- SQSTM1 (sequestosome 1)
- SFPQ (splicing factor proline and glutamine rich)
- OGT (O-linked N-acetylglucosamine (GlcNAc) transferase)
- VMP1 (vacuole membrane protein 1)
- EIF4G1 (eukaryotic translation initiation factor 4 gamma 1)
- IL1RAPL1 (interleukin 1 receptor accessory protein like 1)
- SMAD3 (SMAD family member 3)
- EPC2 (enhancer of polycomb 2)
- ARHGAP32 (Rho GTPase activating protein 32)
- UBAP2 (ubiquitin associated protein 2)
- NAB1 (NGFI-A binding protein 1)
- ADAM19 (ADAM metallopeptidase domain 19)
- UCHL3 (ubiquitin C-terminal hydrolase L3)
- CAPN2 (calpain 2)
- DOCK5 (dedicator of cytokinesis 5)
- KCNH8 (potassium voltage-gated channel subfamily H member 8)
- AFAP1L2 (actin filament associated protein 1 like 2)
- FHIT (fragile histidine triad diadenosine triphosphatase)
- ATXN7L1 (ataxin 7 like 1)
- EPHA4 (EPH receptor A4)
- HOMER1 (homer scaffold protein 1)
- ABR (ABR activator of RhoGEF and GTPase)
- EXOC4 (exocyst complex component 4)
- AGPAT5 (1-acylglycerol-3-phosphate O-acyltransferase 5)
- AKAP13 (A-kinase anchoring protein 13)
- RBP1 (retinol binding protein 1)
- RPS12 (ribosomal protein S12)
- ASAP1 (ArfGAP with SH3 domain, ankyrin repeat and PH domain 1)
- ABTB2 (ankyrin repeat and BTB domain containing 2)
- KPNA4 (karyopherin subunit alpha 4)
- FAT1 (FAT atypical cadherin 1)

Decreased expression (100):
GAPDH TMSB10 PTMA RPL35A RPS6 RPLP1 PGK1 RPS19 RPLP2 RPL11 ITPR2 RPL19 RPL23 RPS24 RPS21 DIAPH3 RPL32 MKI67 KPNB1 HSP90B1 RPS13 ROBO1 HNRNPA2B1 SMC4 TOP2A
NKD1 RPLP0 HSPD1 THOC2 OXR1 HSP90AA1 NUCKS1 SLC25A5 ANLN EIF1 FTL MT2A RPL27A CENPF YWHAB ZMYND8 RUNX1 SOX4 GNAS RBM39 DLG1 GARS1 POLR2A SEMA3A CD46
RPS27A HMGB1 MYL12B RPS23 HMGB2 LUC7L3 RPL26 PFN1 PRRC2C RPL34 RPL12 NAP1L1 RPL8 TPI1 H3-3B RBM25 KHDRBS1 RPS3 RPS4X ARL6IP1 CBX3 EIF2S2 RPL36A DEK TRA2A
RPL5 RPS11 TUBA1B TXNIP RPL18 SLC2A3 BRWD3 HNRNPD ATP5F1B MORF4L2 RPL35 EIF4A1 KDM3A RPL9 ATRX RAD21 AP3B1 CDKAL1 RPL7 CHCHD2 FYN RPS5 RPL37 WDFY2 RPS16

Gene list: 4EGI-1_SW480
4EGI-1 perturbation in SW480 cell line (Tahoe Therapeutics)
